CPC006 A375 6H-ci 976-80.0
Homo sapiens, Enrichr library LINCS L1000 Chem Pert

Set type: genes differentially expressed after treatment with a drug or compound
Resource: https://clue.io/

Up-regulated or higher (7):
DCAF10, ZNF79, IGHM, CDH3, USP22, C5, HEMK1

Down-regulated or lower (7):
ANK2, OR10J1, ZNF783, ZNF787, ZNHIT2, ZNHIT3, ZNHIT6
